Gene list: DAAM1
Organism: Homo sapiens
Source: Harmonizome dataset CM4AI KOLF21J CRISPRi Gene Perturbation Atlas
Set type: gene perturbation
Association: gene-gene perturbation associations by differential expression of gene A following perturbation of gene B
Measurement: gene expression by RNA-seq
dishevelled associated activator of morphogenesis 1. Cell motility, adhesion, cytokinesis, and other functions of the cell cortex are mediated by reorganization of the actin cytoskeleton and several formin homology (FH) proteins have been associated with these processes. The protein encoded by this gene contains two FH domains and belongs to a novel FH protein subfamily implicated in cell polarity. A key regulator of cytoskeletal architecture, the small GTPase Rho, is activated during development by Wnt/Fz signaling to control cell polarity and movement. The protein encoded by this gene is thought to function as a scaffolding protein for the Wnt-induced assembly of a disheveled (Dvl)-Rho complex. This protein also promotes the nucleation and elongation of new actin filaments and regulates cell growth through the stabilization of microtubules. Alternative splicing results in multiple transcript variants encoding distinct proteins. [provided by RefSeq, Jul 2012] (NCBI Entrez Gene Database, 23002)

Increased expression (269):
FAM153A, PLN, GSG1L, PGA5, CSMD3, LANCL3, NKPD1, CCNB3, F2RL2, OVOL1, BIN2, CD19, NAT16, TFPI, DNAJC22, ZC3H11A, ENPP3, ISM2, PRSS21, SUSD2, INSYN1, FAM151A, ATOH1, SFTPD, SEZ6L,
HAO2, SPAG6, ANKRD22, NXPH4, C1orf116, TRIM10, SLC35G6, HPDL, CELF3, C6orf118, LILRA6, ZNF99, ARHGDIG, COL15A1, HRH4, KCNE2, RGPD4, SPNS2, MS4A4E, SLC46A2, TNFRSF4, TM4SF1, OLIG3, SULT1A4, ASB17,
MUSK, BRINP3, CCL3L3, ABCG5, MFAP5, SLC23A3, LYNX1, PAX7, KCNJ4, FAM86B2, TMEM151A, CXCL1, GJB5, PDE7B, PAX2, MYEOV, BIRC3, BRINP2, LOC124901872, PNLIPRP1, VN1R1, VN1R2, CWF19L1, PLCZ1, TMEM40,
MYL10, ARMCX5-GPRASP2, FAM228A, HTR3C, HTR3E, PNLIPRP3, GBP4, FCSK, SPMIP10, CIROZ, ZC3H11C, TBC1D3I, FAM240A, SYT15B, CPHXL, AJM1, TAMALIN, SPACA9, PLAAT2, ARL14EPL, NDP, CALCA, SCN10A, C3orf80, CYP2F1,
AMBN, TNFRSF18, PCDHA5, IL36B, IZUMO1, DDX47, CPED1, CBLN3, MSX2, SCRT2, SDR16C5, CNTN6, LRRN4CL, ASIC3, GDF9, STARD6, VCX3A, S100B, SLC12A5, CFAP45, BHLHA9, OR2A25, B3GNT8, PATE1, CPO,
CFAP126, DCAF12L2, G0S2, RSAD2, CLEC1A, HBE1, CNTF, ZNF703, PLA2G4B, OR1B1, ROM1, GFY, POU3F2, PLGLB1, CAPSL, GPC2, PRRX1, KMO, OR13A1, POF1B, HCRT, BTNL2, MAB21L1, PDCD1LG2, C2CD4A,
LMOD2, SERPINA5, HELT, P2RX2, SVOP, CHIT1, ALDH3B1, CLEC4G, ETNPPL, OLFML1, SOSTDC1, HPX, FOXJ2, FAM177B, SERINC4, SPINK9, DLX3, SLC17A8, VCAM1, FAM81B, TLDC2, RHOJ, CCR10, ALDH1A1, GCGR,
MS4A12, NRGN, PSTPIP1, LPO, DHX36, NWD2, ZNF648, FAM216B, OR52N2, IL2RG, CCDC170, ATP1A4, GRP, GOLGA8H, AIPL1, ITIH6, AHSG, HPGDS, CGA, SERPINB3, TRAM1L1, GRAP2, VCX, CD8A, RGPD5,
GPBAR1, CNR2, FAIM2, AMDHD1, CASK, FHL3, ADPRHL1, COL6A3, ERVH48-1, SPMIP2, IKZF3, ZMPSTE24, FAM217A, MTM1, ATF7IP, NFE2L2, KIF6, MYL3, FADS6, TSPYL2, RBSN, TMEM196, ENOPH1, TAF7, MCAM,
MDC1, HDHD2, GALC, RBM34, BCL11B, GOPC, VGLL3, ZNF500, PTPRT, NPAS1, WDR3, UBE2R2, IFITM3, CSKMT, OLFM1, ZBTB1, CENPX, ZNF8, CRYZ, PRPS1, KRAS, ZNF317, ANKRA2, TMF1, TP53I13,
YIF1A, NR3C1, ACTC1, TUSC3, LONP1, BCL9L, SLC7A11, LMNB1, INO80B, DAG1, CD24, OSBPL8, COPS7B, SLCO1B1, STK40, PRMT5, SYCE2, CBR1, GPS2

Decreased expression (130):
CNTNAP1, PLPP6, LEF1, TGFBR1, MRPL34, GNB2, IGF1R, CEP192, KCND1, SLC14A1, ZZEF1, ZNF235, ZNF772, NT5E, GALK2, MYL5, P2RX7, SMIM22, CEP19, FNDC8, F13A1, BTN1A1, LYSMD1, PLXDC1, PCDHB16,
IKZF1, GPRASP1, SHD, FRMPD2, TNC, CCDC60, HYAL1, C2orf80, EDN1, TMEM229A, KCNQ4, CRYBA1, ITGA10, NR1D1, RHBDL1, JOSD2, VWA3A, SERPINI2, COL9A2, RUMY3, PIK3R6, SAXO4, FAM167B, ARHGAP40, CAMK2B,
ZNRF1, MUCL3, CTSF, IL17RE, SCUBE3, SSC4D, TRIL, SF3B3, B3GALT1, FREM1, SPTBN4, RBM11, G6PC3, ZDHHC22, PPP2R2A, NAXD, SNX5, TMBIM1, EXOC4, TFB2M, CASKIN2, MRTFB, SNW1, PSTK, ATAD3B,
HAUS3, CCNL1, TTLL12, DTNA, SPINK8, ARFIP2, IL4R, USF1, CCDC62, PROM2, SMAD9, MARS1, MCM3, GCA, TSC22D1, LAMA4, AK9, ZNF442, TMEM70, TEAD4, HELZ2, DAAM1, KDELR3, ERCC5, CRTAC1,
SPTLC1, NIFK, MTIF2, NPRL2, OSCAR, ACKR4, SLC38A9, KCNG3, CUL5, GTF3A, KLHDC9, SYP, GRIK2, MRPL21, OTUB2, POLR3G, IMMP2L, PRH1-TAS2R14, JOSD1, CCDC160, DNAJC27, FAM20C, DEF8, TPP2, ZNF684,
BACE1, HCFC1R1, TSLIG3A, TAF5, VAPB
